Gene list: CPC006 HA1E 24H-mw-a1-12-10.0
Species: Homo sapiens
Database: Enrichr library LINCS L1000 Chem Pert
Set type: genes differentially expressed after treatment with a drug or compound
Resource: https://clue.io/

Up-regulated or higher (213):
AQP1, PTPRF, NR4A2, TLL2, AQP8, DOC2B, KLF3-AS1, POU4F2, IL17RC, FERMT2, DTNA, VAMP1, HUNK, MBNL1, KLHL26, IGFBP6, ZNF783, HAVCR1, TRMT5, BFSP1, TGFB2, TAF6, IPO7, EED, DIMT1,
ATP2B2, GAPDH, CALU, ZNHIT2, ABHD6, PATJ, IQCH, EN1, SYNRG, PCGF1, PMEPA1, TADA3, WFDC8, CPOX, PTK2B, ZNF33B, NRIP3, ZNF586, ALDH3A1, RNF19B, ARHGAP33, KCNQ2, HUS1, ENPP1, LYST,
CYP2C18, A4GALT, SMYD3, GOLGA2, ADAMTS7, HSP90B1, ALG12, PLCB3, CPD, REG1CP, BMP4, GUCA1A, JAK3, ZNHIT6, PPP3CA, PBX1, REEP5, PRPF18, FOXC2, CPEB3, NPY, DVL1, NTRK2, PRELP, KHSRP,
IGHM, DLGAP2, NREP, ARHGAP35, SYTL2, AP1S1, CAPG, DDX31, TAF4, PRAMEF11, MTMR7, ALPG, PRPF4, ITM2B, TBC1D1, TMEM230, HSPG2, PTGES, COPS8, APMAP, MELK, NSMAF, H2BC8, IGFBP1, ZFAND5,
PTMA, DCSTAMP, PLCE1, OR7C1, HDAC6, CPNE6, KRT6A, UBE3B, CRYGB, BHLHE40, ITGB4, AURKA, IL9R, TAPBPL, OTOF, EEF2, SFN, RHOV, ANO1, KIAA0319, NFATC3, HSPH1, CEP104, ZNF365, ITGA2B,
IL16, TSFM, RETREG2, CLCNKB, COCH, HIGD1B, CYCS, LAMA1, OLFML2B, CEP76, KPNB1, ZNF79, MAB21L1, PAIP1, MPZL1, ABCA2, TRIB3, BSPRY, NPAS2, HEMK1, NPTX1, PRC1, TAOK1, ANO2, UCP3,
CBX3, ATP5MJ, MLNR, MLEC, ZNHIT3, AMPH, ZNF787, CDC14B, ZNF492, UTP14A, LRRC14, BARX1, ABI2, HLA-DRA, CALD1, ASMTL, TJAP1, TMEM106C, FNBP1, NRG1, FN1, PKLR, LOX, BTF3P11, TRPM3,
LILRA2, FAM234B, AHCYL2, CYP2B7P, KIF18B, TACR1, PPP1R7, LRTM1, DDX39A, GTF2E2, CCR9, IMPG2, IDS, NPTN, CLIP1, TCP10L3, UBE2C, AP2S1, INHBE, ENDOU, IGHMBP2, WNT6, ANKRD10, AKR1B1, FOSL2,
ITPK1, ARSD, DTNB, PAX4, IFT81, DICER1, INVS, CA4, ECH1, CD44, CXCL2, PNMA2, RNF34

Down-regulated or lower (172):
GRN, BUB1, ALDH3B1, GOLPH3L, CTTN, SESN1, CDX4, ASCC3, AHCYL1, ATOX1, GLCE, FXR1, CCR10, ATP6AP2, CDC25A, EMC9, PRSS23, ATMIN, HAND2, CADM1, CLTB, CTNND1, HPRT1, CEP135, NFKB2,
ATP8A1, FLJ11292, CLDN18, BTF3, IARS2, DNAJC9, MIR9-1HG, DSCR4, MEF2C, CREB1, F3, APOL1, AP3D1, BFAR, PARP2, FIP1L1, CMAHP, FLT1, CPNE6, CACYBP, DHRS2, XBP1, HDAC2, CD1B, GPATCH8,
BMI1, SLC2A6, FAM120A, ARTN, C14orf93, CLINT1, CCL18, HMBS, EPRS1, HEBP1, ABHD5, CROCC, DSP, ALDH6A1, DHX29, FKBP4, CSNK2A1, LYRM1, CCNI, BBIP1, ITGAE, ACVR1, EIF4EBP1, CEBPD, ATP6V1D,
GGA1, CALM3, GNL3L, GAB2, CMA1, CEP97, ADCY2, CYP1A1, GADD45B, ARPC4, AKAP10, GFOD1, DENR, APOE, CPS1-IT1, APBB2, NR1H2, PRKACA, FLNA, CDK19, CD1E, EXOC7, KIT, ANXA2P3, AKAP1,
EPS8L2, CD4, DCK, TAC1, MCOLN1, ALMS1, APOA1, EGOT, APC2, CDK2, ARHGAP35, RAB27A, ADCY3, ABCE1, JUN, CSPG4, CHST3, ADD3, BCAT1, ATP6V0A2, DKK3, CYB5B, ASAP3, EIF3M, DNAH3,
TLE1, ACTB, DYNLL1, GUK1, ST3GAL5, COPB2, ARHGEF2, H2BC8, DHX34, POP4, SLC75A1, GRB10, ELAVL4, NUP133, DNM3, FN1, CAPN3, ATP9A, ARMC9, EVA1B, RAP1GAP, CARD10, BNC2, ALDH7A1, CHUK,
CD40, PTPN1, BID, LBR, ABCD4, TMEM259, GUSBP11, GNRH1, GRB14, EDDM3B, KDSR, CRYAB, GALNT1, CPS1, CDC6, NIBAN1, GET1, GALR3, FCMR, ELOC, DLK2, PLA2G15
